# L-Thyroxine (sodium salt pentahydrate)_A498

Organism: Homo sapiens
Source: Harmonizome dataset Tahoe Therapeutics Tahoe 100M Perturbation Atlas
Set type: drug perturbation
Association: gene-drug perturbation associations by differential expression of gene following drug perturbation
Measurement: gene expression by RNA-seq

L-Thyroxine (sodium salt pentahydrate) perturbation in A498 cell line (Tahoe Therapeutics)

Increased expression (100):
MYH9, ATP13A3, ASPH, CD44, RPS2, MSN, YWHAQ, PTPRJ, GPC6, ITGB1, CCL2, SERPINE1, UBA6, MARCHF6, DYRK1A, TRIO, RBM39, APP, PTBP3, FNDC3B, WAC, SMAD3, TPM3, LAMC1, FMNL2,
XPO1, LRRFIP2, ADAM9, NRIP1, VCAM1, UGCG, QKI, DDIT4, ZFP36L1, UBQLN1, SRPK2, USP3, ANKRD33B, PALM2AKAP2, MYO10, CSF1, ELF3, UBE2G1, PDLIM5, OSBPL3, RAB10, GLS2, HIP1, RAB8B, SLTM,
PPP1CB, SPARC, ARHGAP26, KMT2C, CADM1, ADAM17, DHX9, PALS2, NCKAP1, PTK2, SPAG9, NFKBIA, OPTN, UBR5, HIVEP2, PUM2, ADM, SPTBN1, PRPF40A, CNOT4, AKAP13, TNIP1, KLF7, CNBP, NFKB1,
USP12, ELOVL5, SET, ZFAND3, RAI14, PDE8A, ABCC1, ARHGAP17, FXR1, RNASE1, NFKBIZ, SLC4A7, TFG, TANC1, PTPN12, GNA13, OSBPL9, STAT3, ARRDC3, AKT3, DENND2B, NKTR, GOLT1B, KIRREL3, COPA

Decreased expression (100):
- VIM (vimentin)
- TMSB10 (thymosin beta 10)
- HSPA5 (heat shock protein family A (Hsp70) member 5)
- FTL (ferritin light chain)
- GAPDH (glyceraldehyde-3-phosphate dehydrogenase)
- IGFBP3 (insulin like growth factor binding protein 3)
- FRMD4A (FERM domain containing 4A)
- TXNRD1 (thioredoxin reductase 1)
- RPL35A (ribosomal protein L35a)
- RPL23 (ribosomal protein L23)
- HLA-B (major histocompatibility complex, class I, B)
- RPS19 (ribosomal protein S19)
- RPS8 (ribosomal protein S8)
- RPLP1 (ribosomal protein lateral stalk subunit P1)
- PLIN2 (perilipin 2)
- EIF1 (eukaryotic translation initiation factor 1)
- TPT1 (tumor protein, translationally-controlled 1)
- RPL34 (ribosomal protein L34)
- RPL19 (ribosomal protein L19)
- HSPB1 (heat shock protein family B (small) member 1)
- MT2A (metallothionein 2A)
- RPLP2 (ribosomal protein lateral stalk subunit P2)
- RPS6 (ribosomal protein S6)
- CP (ceruloplasmin)
- VCL (vinculin)
- RPS24 (ribosomal protein S24)
- PTMA (prothymosin alpha)
- RPS4X (ribosomal protein S4 X-linked)
- RPL12 (ribosomal protein L12)
- RABGEF1 (RAB guanine nucleotide exchange factor 1)
- RPL31 (ribosomal protein L31)
- PDE4D (phosphodiesterase 4D)
- AKR1B1 (aldo-keto reductase family 1 member B)
- AHNAK (AHNAK nucleoprotein)
- RPS23 (ribosomal protein S23)
- ACTG1 (actin gamma 1)
- CMIP (c-Maf inducing protein)
- HM13 (histocompatibility minor 13)
- SCD (stearoyl-CoA desaturase)
- RPL9 (ribosomal protein L9)
- NAV2 (neuron navigator 2)
- RPL8 (ribosomal protein L8)
- RPS17 (ribosomal protein S17)
- TPM4 (tropomyosin 4)
- CREB5 (cAMP responsive element binding protein 5)
- PARP14 (poly(ADP-ribose) polymerase family member 14)
- RPS13 (ribosomal protein S13)
- LGALS1 (galectin 1)
- RIGI (RNA sensor RIG-I)
- RPS14 (ribosomal protein S14)
- MGST1 (microsomal glutathione S-transferase 1)
- RPS20 (ribosomal protein S20)
- MDM2 (MDM2 proto-oncogene)
- ARL4C (ARF like GTPase 4C)
- RPS21 (ribosomal protein S21)
- ABL2 (ABL proto-oncogene 2, non-receptor tyrosine kinase)
- HSP90AA1 (heat shock protein 90 alpha family class A member 1)
- B2M (beta-2-microglobulin)
- RPL36 (ribosomal protein L36)
- CUX1 (cut like homeobox 1)
- RPL35 (ribosomal protein L35)
- IARS1 (isoleucyl-tRNA synthetase 1)
- GARS1 (glycyl-tRNA synthetase 1)
- RPS16 (ribosomal protein S16)
- HMGB1 (high mobility group box 1)
- RPS15 (ribosomal protein S15)
- KPNB1 (karyopherin subunit beta 1)
- RPL5 (ribosomal protein L5)
- RPL37A (ribosomal protein L37a)
- RPL28 (ribosomal protein L28)
- MKI67 (marker of proliferation Ki-67)
- EXT1 (exostosin glycosyltransferase 1)
- OSMR (oncostatin M receptor)
- HSP90B1 (heat shock protein 90 beta family member 1)
- IFITM3 (interferon induced transmembrane protein 3)
- IFI16 (interferon gamma inducible protein 16)
- COTL1 (coactosin like F-actin binding protein 1)
- RPL27A (ribosomal protein L27a)
- SPDYA (speedy/RINGO cell cycle regulator family member A)
- ARL6IP1 (ARL6 interacting reticulophagy regulator 1)
- RPL26 (ribosomal protein L26)
- RPS11 (ribosomal protein S11)
- LOC102724023 (glutamine amidotransferase class 1 domain containing 3B)
- S100A10 (S100 calcium binding protein A10)
- S100A11 (S100 calcium binding protein A11)
- ABCA1 (ATP binding cassette subfamily A member 1)
- SLC7A11 (solute carrier family 7 member 11)
- COX4I1 (cytochrome c oxidase subunit 4I1)
- GNAS (GNAS complex locus)
- POLR2A (RNA polymerase II subunit A)
- TSHZ2 (teashirt zinc finger homeobox 2)
- EGR1 (early growth response 1)
- INTS6 (integrator complex subunit 6)
- DDX1 (DEAD-box helicase 1)
- HLA-E (major histocompatibility complex, class I, E)
- HLA-C (major histocompatibility complex, class I, C)
- GOLGB1 (golgin B1)
- IFIH1 (interferon induced with helicase C domain 1)
- ZMYND8 (zinc finger MYND-type containing 8)
- UBC (ubiquitin C)
